Gene set: Altretamine-40 mg/kg in Corn Oil-Rat-Spleen-3d
Species: Rattus norvegicus
Database: Enrichr library DrugMatrix
Set type: genes differentially expressed in rat or human cells and tissues after a compound
Resource: https://ntp.niehs.nih.gov/drugmatrix/

Up-regulated or higher (246):
Abhd8, Ackr3, Acyp1, Adora3, Akap17a, Akap4, Ankrd13c, Ap2m1, Arf4, Arhgap27, Arhgdib, Arhgef18, Arl8b, Asic3, Atp2b1, Atp5f1a, B3GNT1, Baat, Bcap31, Btg2, Bzw2, C17h6orf62-ps1, C1h9orf40, Cav1, Cblb,
Ccl6, Ccni, Ccnt2, Cd37, Cd53, Cd74, Cdh1, Cdk11bl1, Cdk19, Cdk9, Cdv3l1, Cebpd, Cfl1, Chd3, Churc1, Cic, Clcn1, Clec4a3, Clp1, Clta, Cotl1, Cp, Cr1l, Cxcl12, Cxxc5,
Dapk1, Ddx42, Ddx6, Dennd5a, Diaph1, Dusp2, Dusp7, Dync1i2, Dyrk2, Ece1, Etnk1, Ets1, Fam193b, Fcmr, Fermt3, Flna, Fmnl2, Fmnl3, Foxn3, Gabarap, Gga3, Ghdc, Glod5, Glul, Gmfg,
Gpha2, Gpnmb, Gpsm3, Gsta2, HIAT1, Hip1, Hmga2, Hmgn3, Hnrnpk, Hnrnpm, Hrk, Ibsp, Id2, Ifngr1, Il18, Il2rg, Inpp5b, Ip6k1, Irf2bpl, Ivns1abp, Jchain, Jmjd1c, Kank1, Katnbl1, Kcna2,
Kmt2c, Lage3, Laptm5, Lcp1, Lcp2, Leng9, LOC100910973, LOC120101643, Lsm14a, Lsp1, Ltbp4, Mag, Map4k3, Marcks, Mau2, Mef2a, Mgp, Mllt6, Mrfap1, Mrps5, Msl1, Msl2, Mxd4, Mycbp2, Myh9,
Myo9b, Ndufb8, Nlgn2, Nnt, Notch2, Nptxr, Npy, Nus1, Orai1, Osbpl9, Pabir1, Pan3, Pcbp1, Pcmtd2, Pde4b, Pdia3, Pecr, Pgap6, Pgk1, Pik3cd, Pip4k2a, Pip5k1c, Pklr, Plcg1, Pon2,
Popdc2, Ppfibp1, Ppp3r1, Prex1, Prph, Psme2, Ptcd3, Ptpn6, Ptpn7, Ptprc, Pts, Qki, Rai14, Rassf5, Rbis, Rbm25, Rbm39, Rere, Rfc1, Rilpl2, Rnase4, Rnasel, Rnaset2, Rnps1, Rpl23,
Rpl29, Rpl32, Rpl6, Rps3a, Rps5, Rps6, Rps8, Rrp7a, RT1-DMb, Runx1, Scn7a, Secisbp2l, Septin1, Septin9, Sert1, Sertad2, Shisa5, Shmt2, Slc40a1, Slc7a12, Slpi, Slu7, Smad5, Smap2, Smg1,
Snn, Snrpel1, Snw1, Snx5, Son, Spon2, Sptbn1, Srrm2, Stap1, Stard7, Stk10, Stk38, Sypl1, Syvn1, Tacr1, Tagln, Tagln2, Tcf4, Tcf7, Tgoln2, Thada, Tln1, Tln2, Tns1, Trappc13,
Trim5, Tsc22d4, Txnip, Ubl3, Uhrf2, Uqcrh, Vdac3, Vegfa, Vps51, Vps72, Wbp1l, Wdr1, Wipf1, Wsb2, Xab2, Ybx3, Zfp219, Zfp36, Zfp36l1, Zfp36l2, Zfx

Down-regulated or lower (354):
Abcb10, Abtb1, Actl6a, Aif1, Akr1a1, Akr1b1, Alad, Alas2, Alox15, Anapc11, Anapc5, Anp32e, Anxa1, Apeh, Apoa1, Apoe, Arap1, Arf5, Asns, Atad2, Atg101, Atosb, Atp5f1d, Atp5mc1, Atp5mc2,
Atp5mc3, Atp5pb, Atp5po, Atp6v0b, Atp6v1c1, Babam2, Bcas2, Bckdk, Bcl2l13, Bloc1s2, Bnip3l, Bola3, Bpgm, Bsg, Btf3, C18h18orf32, C1qa, C1qc, Ca2, Calm2, Calm3, Cavin3, Ccna2, Cd36, Cd40,
Cd48, Cd63, Cdc42, Cdc45, Cdca8, Cdk1, Cdkn2c, Cdr2, Ciao2a, Ciapin1, Ckap5, Cks2, Clns1a, Cnot8, Cnot9, Cnppd1, Coa5, Comt, Copb2, Cope, Cops4, Cops9, Coq3, Coq7, Cox14,
Cox7b, Cpeb4, Creg1, Csde1, Csrp1, Cstb, Ctbp1, Ctss, Cuta, Cyb5a, Cycs, Dctpp1, Degs1, Dek, Dhrs11, Dlgap5, Dnajc9, Dnase1l3, Dnpep, Dohh, Dpp7, Dut, Eif2b4, Eif2s1, Eif2s2,
Eif4a1, Eif4e2, Eif4ebp1, Eln, Emb, Erp29, Exosc7, Fam111a, Fam117a, Fam89b, Fancd2, Fbxo7, Fcgr1a, Fcgr3a, Fcgrt, Fcna, Fech, Fen1, Fn3k, Fth1, Gadd45a, Gadd45gip1, Gata1, Gclm, Gda,
Ggh, Gins1, Gpx3, Grn, Gstp1, Gtf2b, Gtpbp2, Gypc, Hadhb, Haus4, Hbs1l, Hck, Hdac1, Hemgn, Hikeshi, Hipk1, Hk1, Hmbs, Hmgb2, Hmox1, Hprt1, Hspa8, Hspe1, Idh3g, Ifit1,
Ifrd2, Incenp, Irf1, Isca1, Itm2c, Kansl1l, Kansl2, Kat2b, Kcnn4, Kel, Khk, Kifc1, Pnp, Kmt5a, Kmt5c, Lamp1, Lamtor1, Larp7, Ldha, Ldhal1, Lgals3bp, Lig1, LOC100912041, LOC366772, Lyar,
Lyz2, Maf1, Mcm4, Mdc1, Med10, Minpp1, Mki67, Mkrn1, Mmp14, Mob2, Mpc1, Mpp1, Mpst, Mrpl14, Mrpl17, Mrpl28, Mrpl53, Mrpl9, Mrps23, Mrps7, Msrb1, Mybl2, Nap1l4, Ncaph2, Ndufa5,
Ndufs7, Nedd4l, Nedd8, Nfe2, Nme1, Npm1, Nudt21, Nup210, Nup35, Nxt1, Parl, Pck2, Pcna, Pcyt1a, Pdcd6ip, Pfdn1, Pfdn5, Pilrb2l2, Plac8, Plrg1, Pole4, Polr2g, Pop7, Ppp1cc, Prc1,
Prdx1, Prdx2, Prdx4, Prkag1, Psma1, Psma2, Psma4, Psma5, Psma6, Psmb10, Psmb3, Psmb4, Psmb7, Psmb9, Psmc2, Psmc4, Psmc5, Psmd11, Psmd13, Psmd5, Psmd6, Psme1, Psme4, Psmg1, Ptpro,
Pttg1ip, Racgap1, Rack1, Rarres2, Rbm3, Rexo2, Rfc3, RGD1563521, RGD1564906, RGD1565157, Rgs19, Rheb, Rhoa, Rhog, Rnf10, Rnf114, Rnf19a, Rnh1, Rpl10a, Rpl12, Rpl39, Rps10, Rps15, Rps19, Rps20,
Rpsa, Rraga, Rrm1, Rsad2, RT1-Da, S100a4, S100a9, Sae1, Samm50, Sar1b, Scn4a, Scoc, Sdf2l1, Sdhb, Sec11a, Selenof, Selenop, Selenow, Sft2d1, Slc16a1, Slc25a20, Slc48a1, Slc7a7, Smox, Snx3,
Sod1, Sparc, Spc24, Spc25, Srd5a3, Srsf5, Ssna1, Stmn1, Stmp1, Stradb, Sub1, Taldo1, Tbca, Tcp1, Tfrc, Timm13, Timm23, Tmcc2, Tmem14c, Tmem176a, Tmem223, Tmem256, Tmem50a, Tmem97, Tpd52l2,
Trak2, Trappc6a, Trir, Tspan8, Ttc1, Tuba1b, Tubb4b, Tubb5, Txndc15, Tyms, Ube2l6, Ubqln1, Uck1, Ucp2, Unc119, Uqcc2, Urah, Urod, Use1, Usp5, Vps29, Wbp2, Wdr45, Xpo7, Yipf5,
Ypel3, Ypel4, Zfyve21, Zmat2
